Organism: Homo sapiens
Source: Enrichr library RNAseq Automatic GEO Signatures Human
Set type: genes differentially expressed between conditions of a GEO RNA-seq study

Up-regulated or higher (249):
THAP11, CCT7, NOC3L, TLR4, RRP12, TFAM, VIM, NOP58, API5, KRT81, RUVBL1, SH2B3, PAWR, RBM24, SREBF2, SMC4, PNP, PDCD11, SEPTIN2, SKP2, PM20D2, CNBP, PTER, SSR3, MYRF,
PDZD8, UBE2N, RMND5A, ACAT2, DUXAP9, METAP2, ANKRD11, SHMT2, NOLC1, NEDD4, NMD3, IL11, ENAH, RBMS2, ZC3H18, DYSF, SLC7A11, CCDC86, EIF3J, SHQ1, ASB1, TOP1, SF3B3, UNG, RNF144B,
ZIC2, MAPK8, TEAD4, SNAPC1, RUVBL2, SRGN, GPSM3, GFM1, PRTFDC1, DIS3, AHCY, XRCC5, HSP90AA1, FST, AOX1, SYNCRIP, GTF2H3, RPS2, SLC7A2, RSL24D1, FSCN1, KATNB1, MARCKSL1, COL13A1, FADS1,
MYBBP1A, CORO1C, SMARCC1, MLKL, CCDC6, RPL13, APBB1IP, CRACR2A, LRRC20, APRT, FHOD1, RP11-382A20.3, ARHGDIB, UBL7, ATIC, FAM107B, APEH, E2F4, P3H2, LDHB, UCP2, FKBP10, RAE1, LY6K, ARG2,
TBC1D4, SSRP1, POLR2C, ROBO4, C1QBP, PPARG, SLC38A1, CSNK2A1, NIP7, KCNAB2, PTX3, DHCR24, FTSJ3, AMIGO2, RGS10, RFWD3, CDK4, CDC123, KIFC3, NUP210, NPM3, TERF2IP, ITGB2, SEMA3A, FGF5,
NLE1, HSPH1, CMTM3, NOB1, HMGB2, USP10, IMP3, MSI2, AC013461.1, NUDT21, BUB3, PDPR, TCP1, SLC35G1, PRMT5, PEG10, PRPF19, MARCHF4, FADS2, HNRNPA3, MITF, BMS1, PSAT1, HNRNPF, IPO4,
EIF3C, ACSL3, ARHGEF26, DDX18, KARS1, INSYN2B, MARS1, TPP2, FERMT3, APEX1, MTHFD2, AMOTL2, TFDP1, SUPT16H, KPNA4, CDCA7L, UTP4, NUP93, AAMP, G0S2, MCM2, TUFM, CMIP, AKAP12, GIT1,
ODC1, SEC23IP, FDFT1, IL7R, TOP3A, PHB2, PPP1R12A, CCN2, PTPN11, PFN2, SNRPB, CDCA7, ZCCHC14, OGFRL1, PGM2, TWNK, LANCL1, DUSP5, C12orf75, WDR35, MRPL3, PPME1, CCT2, SCD, GTPBP4,
KDSR, CYB5B, NOP56, DBNDD2, ANKRD1, NAT10, AHSA1, ZWILCH, GOT2, LYAR, NAA50, ETV4, PHC1, TOMM34, MGLL, NARS1, CDH4, TRAP1, COTL1, PA2G4, FHL1, ETS1, LCP1, PCID2, ERCC2,
TMC6, POLR1B, WDR3, DDX21, PRKCE, PPP1CC, PRMT1, HS6ST2, NOP2, SLC1A5, M6PR, NUCLEOLIN, ZNF22, PPIF, PPM1F, UBASH3B, CHRDL1, RPL4, TRMT6, ADM, CADM4, PDCD4, CILK1, CD163L1

Down-regulated or lower (250):
ABCC3, ADAM8, ADAM9, ADAMTS15, ADGRE5, ADGRF1, ADGRF5, AFAP1L2, AGRN, AHNAK2, AKR1B1, ANXA8, ANXA8L1, AREG, ATL3, ATP1B1, ATP2B4, ATP6AP1, B2M, B4GALT1, BHLHE40, BIRC3, BMP1, BMP4, BNIP3,
C11orf24, CALR, CAPN1, CAPN2, CASK, CAST, CAVIN3, CCNL2, CD151, CD44, CD82, CD99, CDA, CDCP1, CDH11, CDK16, CDKN1A, CEMIP, CERCAM, CHPF2, CHST15, CLDN4, CLSTN1, COL18A1, COL5A1,
CPD, CPT1A, CRAT, CREB3L1, CSF1, CTSB, CTSD, CTSL, CTSZ, CYP1B1, DAB2IP, DDAH2, DDR1, DNAH2, DSP, ECE1, ECM1, EEIG1, EFEMP1, EFNB2, EHBP1L1, EHD1, ELFN2, ENO2, EPHB2,
ERAP1, ERRFI1, F3, FAM114A1, FAM20C, FHOD3, FKBP9, FOSL2, FOXP4, FUCA1, FURIN, FZD7, GALNT2, GBP1, GBP3, GNA15, GNB1, GPC1, GPX3, GSN, GTPBP2, H6PD, HDAC6, HGSNAT, HLA-A,
HLA-B, HLA-C, HLA-E, HSPA5, HTRA1, ICAM1, IER3, IFIT3, IGFBP6, IGFBP7, IL6ST, IRF2BP2, ISG15, ITGA2, ITGA3, ITGA5, ITGB4, ITPR3, JUP, KIAA1217, KRT19, KRT7, KRT8, L1CAM, LAMB1,
LAMC2, LAMP2, LDHA, LGALS3, LITAF, LMNA, LOX, LOXL2, LOXL4, LRRC61, LRRK1, MAGED1, MAGED2, MAN1B1, MAN2B2, MAP4K4, MAPK13, MELTF, MICAL2, MMP14, MMP24OS, MORC4, MPZL1, MVP, MYADM,
NADK, NDRG1, NECTIN2, NEU1, NFKB2, NFKBIA, NFKBIE, NHERF2, NRP1, NUCB2, OPTN, OSBPL3, OSMR, P3H1, P4HA1, P4HA2, P4HB, PAM, PARP12, PDIA4, PGK1, PGM1, PHF1, PINK1, PITX1,
PLAT, PLK2, PLOD1, PLP2, PLXNB3, PMEPA1, PRAG1, PRSS23, PXK, RAB11FIP5, RCN1, RHOC, ROR1, RRAS, RRBP1, S100A2, S100A4, S100A6, SAA1, SDC4, SDF4, SEC24D, SEC31A, SEMA4B, SERINC2,
SERPINB9, SERPINE1, SERPINH1, SHROOM3, SLC16A3, SLC2A1, SLC35B2, SLC35E2B, SLC37A2, SLC39A7, SLC9A7, SMARCA1, SMPD1, STC1, STK38, TAGLN2, TAP1, TAPBP, TGFA, TGFBI, TGIF1, TGM2, THBS1, TIMP1, TIMP2,
TMED9, TMEM132A, TMEM63B, TNC, TNFAIP2, TNIP1, TNS4, TPP1, TRIM16, TRIM16L, TUBB2A, TXNIP, UBA1, UPP1, VAMP8, VEGFA, WNT7B, WWC1, WWC3, YIPF3, ZBTB38, ZBTB4, ZC3H12A, ZFAND3, ZFAND5

Gene list: Pd-L1 Knock Mda-Mb231 Ct26 GSE134510 1
Study: GSE134510
